Gene list: Cabozantinib (S-malate)_SW 900
Species: Homo sapiens
Database: Harmonizome dataset Tahoe Therapeutics Tahoe 100M Perturbation Atlas
Description: Cabozantinib (S-malate) perturbation in SW 900 cell line (Tahoe Therapeutics)
Set type: drug perturbation
Association: gene-drug perturbation associations by differential expression of gene following drug perturbation
Measurement: gene expression by RNA-seq

Increased expression (100):
NPM1 RICTOR TRIO SQSTM1 PRRC2C NAMPT SRRM2 RNF145 CRIM1 HNRNPU AHR EIF1 OGA SFTPA2 EPS8 HELZ SPTBN1 DENND5B VEGFA LOC112694756 AOPEP SUCO RPS20 B2M APLP2
MYH9 ANKRD28 NEK7 SON WAC TMED9 HIVEP2 RAD21 ZMIZ1 DCAF6 TPR GALNT2 RBM25 SMAD3 CDH11 STC2 DHFR UBR4 HSPA8 P4HB ETNK1 LIFR H1-0 BNIP3 PPP1R15A
RPL28 PPP1R15B PCMTD1 CUL3 SLC5A3 NUMA1 FAM13A HLA-A SETD5 RND3 HERC4 BHLHE40 SUPT5H SRPK2 RERE PLEKHA5 SF3B2 DHX15 ZC3H11A MBD5 SHB CAPZA2 ATF3 RBM39 APP
MCTP2 FTH1 RBM33 NCOA3 NFE2L1 CD109 SEC23A EMP1 DSCAM BZW1 MGST1 AFF1 SNX13 TTC3 CDC73 FOXJ3 LUC7L3 ABL2 PUM2 TTLL10 BRD2 SLC6A6 IDS LCORL HNRNPA1

Decreased expression (100):
- GAPDH (glyceraldehyde-3-phosphate dehydrogenase)
- VIM (vimentin)
- PTMA (prothymosin alpha)
- ITGA2 (integrin subunit alpha 2)
- FTL (ferritin light chain)
- ASPH (aspartate beta-hydroxylase)
- NDRG1 (N-myc downstream regulated 1)
- HSP90AA1 (heat shock protein 90 alpha family class A member 1)
- TMSB10 (thymosin beta 10)
- CYP1B1 (cytochrome P450 family 1 subfamily B member 1)
- PTGS2 (prostaglandin-endoperoxide synthase 2)
- IFI27 (interferon alpha inducible protein 27)
- HMGA2 (high mobility group AT-hook 2)
- MT2A (metallothionein 2A)
- IER3 (immediate early response 3)
- HSPA5 (heat shock protein family A (Hsp70) member 5)
- RPS24 (ribosomal protein S24)
- S100A6 (S100 calcium binding protein A6)
- CXCL8 (C-X-C motif chemokine ligand 8)
- ZFP36L1 (ZFP36 like 1 zinc finger CCCH-type)
- PHLDA1 (pleckstrin homology like domain family A member 1)
- S100A10 (S100 calcium binding protein A10)
- NRG1 (neuregulin 1)
- ZC3HAV1 (zinc finger CCCH-type containing, antiviral 1)
- TPT1 (tumor protein, translationally-controlled 1)
- DCBLD2 (discoidin, CUB and LCCL domain containing 2)
- ACTG1 (actin gamma 1)
- EGR1 (early growth response 1)
- LOC102724023 (glutamine amidotransferase class 1 domain containing 3B)
- PKM (pyruvate kinase M1/2)
- HMGA1 (high mobility group AT-hook 1)
- RPLP1 (ribosomal protein lateral stalk subunit P1)
- CALM1 (calmodulin 1)
- AKAP12 (A-kinase anchoring protein 12)
- TPM4 (tropomyosin 4)
- VCL (vinculin)
- HSP90AB1 (heat shock protein 90 alpha family class B member 1)
- IRF2BP2 (interferon regulatory factor 2 binding protein 2)
- RRBP1 (ribosome binding protein 1)
- GNAS (GNAS complex locus)
- CALM2 (calmodulin 2)
- YWHAB (tyrosine 3-monooxygenase/tryptophan 5-monooxygenase activation protein beta)
- RPL37A (ribosomal protein L37a)
- CAPN2 (calpain 2)
- RPL9 (ribosomal protein L9)
- RPS8 (ribosomal protein S8)
- YWHAZ (tyrosine 3-monooxygenase/tryptophan 5-monooxygenase activation protein zeta)
- TFPI2 (tissue factor pathway inhibitor 2)
- CD44 (CD44 molecule (IN blood group))
- RPL31 (ribosomal protein L31)
- VDAC1 (voltage dependent anion channel 1)
- HSP90B1 (heat shock protein 90 beta family member 1)
- PLOD2 (procollagen-lysine,2-oxoglutarate 5-dioxygenase 2)
- RABGEF1 (RAB guanine nucleotide exchange factor 1)
- RPS25 (ribosomal protein S25)
- IGF2 (insulin like growth factor 2)
- POTEF (POTE ankyrin domain family member F)
- ACTR2 (actin related protein 2)
- IGFBP3 (insulin like growth factor binding protein 3)
- HILPDA (hypoxia inducible lipid droplet associated)
- TM4SF1 (transmembrane 4 L six family member 1)
- MAP1B (microtubule associated protein 1B)
- ANXA2 (annexin A2)
- DNAJA1 (DnaJ heat shock protein family (Hsp40) member A1)
- FN1 (fibronectin 1)
- EREG (epiregulin)
- MORF4L2 (mortality factor 4 like 2)
- TUBA1B (tubulin alpha 1b)
- RPS23 (ribosomal protein S23)
- IFI6 (interferon alpha inducible protein 6)
- NRP1 (neuropilin 1)
- HMGB1 (high mobility group box 1)
- PFN1 (profilin 1)
- ARL6IP1 (ARL6 interacting reticulophagy regulator 1)
- NUCKS1 (nuclear casein kinase and cyclin dependent kinase substrate 1)
- PITPNC1 (phosphatidylinositol transfer protein cytoplasmic 1)
- CHCHD2 (coiled-coil-helix-coiled-coil-helix domain containing 2)
- UQCRB (ubiquinol-cytochrome c reductase binding protein)
- AREG (amphiregulin)
- STC1 (stanniocalcin 1)
- HSPD1 (heat shock protein family D (Hsp60) member 1)
- TMEM156 (transmembrane protein 156)
- MYL12A (myosin light chain 12A)
- NFE2L2 (NFE2 like bZIP transcription factor 2)
- TMEM131 (transmembrane protein 131)
- KCNMA1 (potassium calcium-activated channel subfamily M alpha 1)
- RPLP0 (ribosomal protein lateral stalk subunit P0)
- IL6ST (interleukin 6 cytokine family signal transducer)
- ETV1 (ETS variant transcription factor 1)
- ACTN4 (actinin alpha 4)
- TANC2 (tetratricopeptide repeat, ankyrin repeat and coiled-coil containing 2)
- SELENOK (selenoprotein K)
- ENO1 (enolase 1)
- RPS13 (ribosomal protein S13)
- H3-3B (H3.3 histone B)
- KCNQ5 (potassium voltage-gated channel subfamily Q member 5)
- CRK (CRK proto-oncogene, adaptor protein)
- LDHA (lactate dehydrogenase A)
- CDCP1 (CUB domain containing protein 1)
- SPATS2L (spermatogenesis associated serine rich 2 like)
